Set: Notch1 Synergizes Promoting Castration-Resistant GSE87448 1
Species: Mus musculus
Database: Enrichr library RNAseq Automatic GEO Signatures Mouse
Study: GSE87448
Set type: genes differentially expressed between conditions of a GEO RNA-seq study

Up-regulated or higher (250):
Mtcl2, Dock6, Ldb2, Ace2, Tsc22d1, Esam, Ednra, Hey2, Lrfn2, Rbpms, Nab1, Arhgef17, Tm4sf1, Ednrb, Ggt7, Tro, 1700086D15Rik, Lrp8, Tgfb1i1, Sparcl1, Or51a39, RP24-447D19.5, Vsig2, Nhs, Clcnkb,
Abcg2, Plekhg2, Map2, Cspg4, Ebf1, Gm3170, Esm1, Clip3, Cfap69, Gdnf, Afap1l2, Cd109, AF366264, Styxl2, Or51f23b, Dock10, Fap, Kcnab1, Macir, Jag1, Entpd1, Trpv2, Amph, Pfkp, Gm2897,
Pde3a, Atp10d, Rgs5, Fads3, Fam81a, Vstm2a, Kif26b, Heyl, Ggt5, Gpbar1, Pdgfrb, Sox5, Slc6a17, Lama5, Abcd2, Phtf2, Trpc3, Syne2, Or51e2, Nrep, Bmp5, Uchl1, Trpc6, Igfbp7, Rad51ap2,
Gm6211, Cd93, Adamts9, Ano1, Olfml2a, Pxdn, Gm19032, Spaca6, Filip1, Armc3, Farp1, Alms1-ps2, Dusp4, Gucy1b1, Gm19065, Prdm5, Acan, Tal1, Inpp4b, Xirp1, Sdc3, Nrarp, Daam2, Gm15425, Ttc28,
Cacna1g, Dlc1, Rcan2, Lrrc32, Stc2, Col4a2, Susd5, Rgs4, Ndst3, Itgb3, Dcbld2, Col4a1, Ca4, Inf2, Notch3, Rpl36a-ps4, Sema7a, Gnb4, Reep2, Pde5a, Sod3, Frmd4a, Grp, Hecw2, B4galnt4,
Nmnat2, Abcc8, Usp13, Stom, Cdh15, Rimkla, Myo5a, Or51e1, Lrp13, Map4k4, Slco1c1, Gm13311, Igf2, Atp1a2, Iqsec3, Gm16030, Rhoj, Tnfrsf10b, Tbc1d1, Peak1, Mpp2, Sh3pxd2a, Nat8l, Nrip2, Pir,
Ccdc88a, Qrfprl, Gcnt4, Gpr20, Mtnr1a, Mast4, Slc2a3, Plxnd1, Ptp4a3, Ripk3, Ngf, Crispld2, Slc35d1, Pcsk1, Sipa1l2, Ccdc9b, Kalrn, P3h2, Epb41l3, Pcdhac2, Myom1, Pax3, Atp2a3, Hspg2, Ccdc141,
Pde10a, Slc28a1, Rasl12, Enpep, Trib2, Cdh13, Slc7a2, Or51a25, Dgkh, Tmc5, Gm3348, Hip1, Angptl8, Cox4i2, Itga1, Cdh6, Plagl1, Casq2, Gja4, Gucy1a1, Procr, Sacs, Adamts14, Ets1, Prkg1,
Avpr1a, Gm17132, Lrig1, Adap2, Adcyap1r1, Atp1b2, Rasal2, Itga8, Slc51b, Ppic, Cabp1, Sgcg, Mprip, Chsy1, Sema5b, Nrp1, Rftn1, Plcl1, Gpc6, Phactr2, Slc8a2, Adamts2, Lbh, Ank2, Rbpms2,
Ror1, Klhl29, Gjc1, Sctr, Tfpi, Lmtk3, Pald1, Uba2, Nup62cl, Mef2a, Mcam, Col12a1, Emb, Filip1l, Mef2c, Tenm4, Grik3, Cacna1c, Agt, Septin4, Grb10, Sema6d, RP23-478B10.1, Dclk1, Map3k7cl

Down-regulated or lower (250):
9530002B09Rik, Aadacl4fm4, Abhd12, Adgrg7, Adh1, Agr2, AI661453, AIM1, Akr1b1, Aldh3a2, Alox12, Amot, Ang, Ank3, Anxa4, Aoc1l3, Arfgef3, Arhgef3, Arhgef5, Atf6, Atp12a, Atp6v1c2, Atp8a1, Azgp1, B2m,
B3gnt7, Bcl2l14, Bhlha15, Blnk, Bmp7, Bspry, C1rb, C3, C7, Cadps2, Calr, Camsap3, Casz1, Ccl21a, Cd209f, Cd24a, Cdc50b, Cdcp1, Cdh1, Ceacam1, Ceacam13, Cep85, Cldn1, Cldn23, Cldn8,
Cnksr1, Creld2, Ctns, Cxxc4, D630039A03Rik, Dcn, Derl3, Dnaja4, Dnajb9, Dnajc10, Dnajc3, Dpp4, Dpt, Dsg2, Edem1, Egf, Ehf, Ehhadh, Elapor1, Elovl7, Epb41, Erbb3, Esrp1, Ezr, Fam174b,
Fcgbpl1, Fcgbp, Fgfr2, Fkbp11, Foxa1, Fut2, Fut8, Gata2, Gata3, Gata3un, Gfpt1, Gjb1, Glb1l2, Glb1l3, Gm29563, Gm5733, Golt1a, Gpr37l1, Gpt2, Grb7, Grhl2, Gsdma, Gsdma3, Gstm1, Gstt3, Hid1,
Hoxb13, Hoxb9, Hyou1, Igf1, Igsf5, Ildr1, Iqgap2, Irf6, Irx2, Kcnk1, Kdf1, Krt15, Krt18, Krt19, Krt5, Krt8, Lad1, Large2, Lrrc75b, Lysmd1, Mal2, Man1a, Man1c1, Mansc1, Matn2,
Mcpt4, Mfsd6, Mgam2-ps, Mims2, Mlph, Mme, Mr1, Mrgprc3-ps, Mrgprc7-ps, Myo5b, Myo5c, Naaladl2, Nrap, Nxf7, Nxpe3, Odam, Osbpl6, P2rx2, Pate14, Pate9, Pbsn, Pcp4l1, Pdia4, Pgap2, Pgm2l1,
Pigr, Plekha6, Plekhh1, Plekhs1, Plet1, Pllp, Pof1b, Ppt1, Prdx6, Prkca, Prlr, Prom1, Prom2, Prss8, Ptger3, Ptgs1, Ptprj, Rab11fip1, Rab15, Rab25, Rab3d, Rasef, Rbm47, Dsc1, Rec8,
Reps2, Retnla, Rnase1, Rnf128, Rnf149, Rorc, Sack1b, Satb1, Sel1l, Sel1l3, Sema3c, Sema4a, Semg1, Serinc2, Serpinb5, Sft2d2, Shroom3, Shtn1, Slc11a2, Slc16a10, Slc22a29, Slc39a8, Slc44a4, Slc5a1, Slc6a14,
Slc6a2, Slc7a4, Slc9a2, Slco4c1, Smad9, Sord, Sox9, Spcs3, Spint2, Spock1, Sprr1a, Sprr2a1, Sptlc3, Srpra, St14, Stap2, Stat5a, Suox, Tbx3, Tcaf2, Tcaf3, Tgfbr3, Tgm4, Tgoln1, Tm9sf3,
Tmbim6, Tmc4, Tmed10, Tmed3, Tmem123, Tmem176b, Tmem184a, Tmem238l, Tmem54, Tmem64, Tmem97, Tmprss2, Trp63, Tspan1, Ttc39a, Ttc6, Tuba4a, Ufl1, Upk1b, Urah, Uso1, Wars1, Wnt7b, Yipf6
